Set: Ribociclib_A-172
Species: Homo sapiens
Database: Harmonizome dataset Tahoe Therapeutics Tahoe 100M Perturbation Atlas
Description: Ribociclib perturbation in A-172 cell line (Tahoe Therapeutics)
Set type: drug perturbation
Association: gene-drug perturbation associations by differential expression of gene following drug perturbation
Measurement: gene expression by RNA-seq

Increased expression (100):
- DCBLD2 (discoidin, CUB and LCCL domain containing 2)
- HSPA5 (heat shock protein family A (Hsp70) member 5)
- FBN1 (fibrillin 1)
- COL1A2 (collagen type I alpha 2 chain)
- ZBTB20 (zinc finger and BTB domain containing 20)
- NAV1 (neuron navigator 1)
- DLG1 (discs large MAGUK scaffold protein 1)
- DST (dystonin)
- PRELID2 (PRELI domain containing 2)
- KCNMA1 (potassium calcium-activated channel subfamily M alpha 1)
- MX2 (MX dynamin like GTPase 2)
- LOX (lysyl oxidase)
- FNDC3B (fibronectin type III domain containing 3B)
- GPC6 (glypican 6)
- PLOD2 (procollagen-lysine,2-oxoglutarate 5-dioxygenase 2)
- PLAT (plasminogen activator, tissue type)
- OGA (O-GlcNAcase)
- COL3A1 (collagen type III alpha 1 chain)
- MEIS2 (Meis homeobox 2)
- PARP14 (poly(ADP-ribose) polymerase family member 14)
- AHNAK (AHNAK nucleoprotein)
- RHOBTB3 (Rho related BTB domain containing 3)
- LOXL2 (lysyl oxidase like 2)
- FLNB (filamin B)
- RUNX1 (RUNX family transcription factor 1)
- TFPI (tissue factor pathway inhibitor)
- NHS (NHS actin remodeling regulator)
- CD44 (CD44 molecule (IN blood group))
- KIFAP3 (kinesin associated protein 3)
- ANKRD10 (ankyrin repeat domain 10)
- SBF2 (SET binding factor 2)
- KLF7 (KLF transcription factor 7)
- AUTS2 (activator of transcription and developmental regulator AUTS2)
- SLC25A37 (solute carrier family 25 member 37)
- PTK2 (protein tyrosine kinase 2)
- FRMD5 (FERM domain containing 5)
- MAP4 (microtubule associated protein 4)
- IRF2BP2 (interferon regulatory factor 2 binding protein 2)
- PDE4D (phosphodiesterase 4D)
- ELL2 (elongation factor for RNA polymerase II 2)
- VPS13C (vacuolar protein sorting 13 homolog C)
- APBB2 (amyloid beta precursor protein binding family B member 2)
- ERRFI1 (ERBB receptor feedback inhibitor 1)
- GNGT1 (G protein subunit gamma transducin 1)
- ITGA2 (integrin subunit alpha 2)
- SLC5A3 (solute carrier family 5 member 3)
- SCD (stearoyl-CoA desaturase)
- PSD3 (pleckstrin and Sec7 domain containing 3)
- IFI16 (interferon gamma inducible protein 16)
- EHBP1 (EH domain binding protein 1)
- ZNF292 (zinc finger protein 292)
- FBXL2 (F-box and leucine rich repeat protein 2)
- SP3 (Sp3 transcription factor)
- ATP13A3 (ATPase 13A3)
- SOD2 (superoxide dismutase 2)
- AKT3 (AKT serine/threonine kinase 3)
- WWTR1 (WW domain containing transcription regulator 1)
- ABCA1 (ATP binding cassette subfamily A member 1)
- DKK1 (dickkopf Wnt signaling pathway inhibitor 1)
- PARD3 (par-3 family cell polarity regulator)
- TENM3 (teneurin transmembrane protein 3)
- BRWD1 (bromodomain and WD repeat domain containing 1)
- BIRC6 (baculoviral IAP repeat containing 6)
- RBMS3 (RNA binding motif single stranded interacting protein 3)
- SLC6A6 (solute carrier family 6 member 6)
- AKAP12 (A-kinase anchoring protein 12)
- COL5A2 (collagen type V alpha 2 chain)
- BNIP3L (BCL2 interacting protein 3 like)
- ZEB2 (zinc finger E-box binding homeobox 2)
- TRIO (trio Rho guanine nucleotide exchange factor)
- MAP3K2 (mitogen-activated protein kinase kinase kinase 2)
- NF1 (neurofibromin 1)
- FBXL7 (F-box and leucine rich repeat protein 7)
- NAP1L1 (nucleosome assembly protein 1 like 1)
- LUC7L3 (LUC7 like 3 pre-mRNA splicing factor)
- BPTF (bromodomain PHD finger transcription factor)
- KCTD9 (potassium channel tetramerization domain containing 9)
- AFF3 (ALF transcription elongation factor 3)
- GLIS3 (GLIS family zinc finger 3)
- ZMYND8 (zinc finger MYND-type containing 8)
- RICTOR (RPTOR independent companion of MTOR complex 2)
- SMC4 (structural maintenance of chromosomes 4)
- RPS6KA3 (ribosomal protein S6 kinase A3)
- COL8A1 (collagen type VIII alpha 1 chain)
- STAT1 (signal transducer and activator of transcription 1)
- IL1RAPL1 (interleukin 1 receptor accessory protein like 1)
- TRIM56 (tripartite motif containing 56)
- USP34 (ubiquitin specific peptidase 34)
- PICALM (phosphatidylinositol binding clathrin assembly protein)
- YEATS2 (YEATS domain containing 2)
- MBNL2 (muscleblind like splicing regulator 2)
- SERPINE2 (serpin family E member 2)
- HS3ST3A1 (heparan sulfate-glucosamine 3-sulfotransferase 3A1)
- GULP1 (GULP PTB domain containing engulfment adaptor 1)
- ATXN1 (ataxin 1)
- PHLDA1 (pleckstrin homology like domain family A member 1)
- SETD5 (SET domain containing 5)
- IMMP2L (inner mitochondrial membrane peptidase subunit 2)
- PIK3CA (phosphatidylinositol-4,5-bisphosphate 3-kinase catalytic subunit alpha)
- MB21D2 (Mab-21 domain containing 2)

Decreased expression (100):
- VIM (vimentin)
- TMSB10 (thymosin beta 10)
- IGFBP3 (insulin like growth factor binding protein 3)
- GAPDH (glyceraldehyde-3-phosphate dehydrogenase)
- PODXL (podocalyxin like)
- ADAMTS6 (ADAM metallopeptidase with thrombospondin type 1 motif 6)
- CALR (calreticulin)
- B2M (beta-2-microglobulin)
- COL5A1 (collagen type V alpha 1 chain)
- LDHA (lactate dehydrogenase A)
- CSTB (cystatin B)
- HSP90AB1 (heat shock protein 90 alpha family class B member 1)
- ABL2 (ABL proto-oncogene 2, non-receptor tyrosine kinase)
- SPARC (secreted protein acidic and cysteine rich)
- PKM (pyruvate kinase M1/2)
- TPM4 (tropomyosin 4)
- S100A6 (S100 calcium binding protein A6)
- ABI3BP (ABI family member 3 binding protein)
- IFIT2 (interferon induced protein with tetratricopeptide repeats 2)
- RABGEF1 (RAB guanine nucleotide exchange factor 1)
- LOC112694756 (uncharaterized LOC112694756)
- S100A10 (S100 calcium binding protein A10)
- ZC3HAV1 (zinc finger CCCH-type containing, antiviral 1)
- HSP90B1 (heat shock protein 90 beta family member 1)
- PABPC1 (poly(A) binding protein cytoplasmic 1)
- RPS3 (ribosomal protein S3)
- ENO1 (enolase 1)
- LMNA (lamin A/C)
- FLNA (filamin A)
- RPS6KA2 (ribosomal protein S6 kinase A2)
- DGKG (diacylglycerol kinase gamma)
- ANXA2 (annexin A2)
- HSPA9 (heat shock protein family A (Hsp70) member 9)
- IFIT3 (interferon induced protein with tetratricopeptide repeats 3)
- POTEF (POTE ankyrin domain family member F)
- ITGA3 (integrin subunit alpha 3)
- POLR2A (RNA polymerase II subunit A)
- EEF2 (eukaryotic translation elongation factor 2)
- CENPF (centromere protein F)
- COPA (coat protein complex I subunit alpha)
- FLT1 (fms related receptor tyrosine kinase 1)
- TMSB4X (thymosin beta 4 X-linked)
- LAMC1 (laminin subunit gamma 1)
- AHNAK2 (AHNAK nucleoprotein 2)
- CDH13 (cadherin 13)
- UBC (ubiquitin C)
- RSAD2 (radical S-adenosyl methionine domain containing 2)
- KCNQ5 (potassium voltage-gated channel subfamily Q member 5)
- IGFN1 (immunoglobulin like and fibronectin type III domain containing 1)
- RND3 (Rho family GTPase 3)
- CTSB (cathepsin B)
- P4HB (prolyl 4-hydroxylase subunit beta)
- RACK1 (receptor for activated C kinase 1)
- YWHAG (tyrosine 3-monooxygenase/tryptophan 5-monooxygenase activation protein gamma)
- SIPA1L3 (signal induced proliferation associated 1 like 3)
- ANXA1 (annexin A1)
- FSTL1 (follistatin like 1)
- PPP1R15A (protein phosphatase 1 regulatory subunit 15A)
- RPS2 (ribosomal protein S2)
- ITGA5 (integrin subunit alpha 5)
- IFITM3 (interferon induced transmembrane protein 3)
- ARL6IP1 (ARL6 interacting reticulophagy regulator 1)
- SLC38A1 (solute carrier family 38 member 1)
- SORBS2 (sorbin and SH3 domain containing 2)
- MAP4K4 (mitogen-activated protein kinase kinase kinase kinase 4)
- TAGLN2 (transgelin 2)
- S100A11 (S100 calcium binding protein A11)
- BHLHE40 (basic helix-loop-helix family member e40)
- EGFR (epidermal growth factor receptor)
- IFIT1 (interferon induced protein with tetratricopeptide repeats 1)
- EGR1 (early growth response 1)
- APP (amyloid beta precursor protein)
- TPM3 (tropomyosin 3)
- EIF3A (eukaryotic translation initiation factor 3 subunit A)
- PALM2AKAP2 (PALM2 and AKAP2 fusion)
- RPS12 (ribosomal protein S12)
- FTH1 (ferritin heavy chain 1)
- BRD2 (bromodomain containing 2)
- RPL28 (ribosomal protein L28)
- TUFT1 (tuftelin 1)
- RPL35 (ribosomal protein L35)
- GADD45B (growth arrest and DNA damage inducible beta)
- IL7R (interleukin 7 receptor)
- PFN1 (profilin 1)
- JUN (Jun proto-oncogene, AP-1 transcription factor subunit)
- ANXA5 (annexin A5)
- CYTH3 (cytohesin 3)
- BSG (basigin (Ok blood group))
- MSN (moesin)
- ANKRD33B (ankyrin repeat domain 33B)
- RPL23 (ribosomal protein L23)
- RIGI (RNA sensor RIG-I)
- HNRNPH1 (heterogeneous nuclear ribonucleoprotein H1)
- IFRD1 (interferon related developmental regulator 1)
- MYH9 (myosin heavy chain 9)
- PLEC (plectin)
- NFE2L1 (NFE2 like bZIP transcription factor 1)
- PSMA7 (proteasome 20S subunit alpha 7)
- GADD45A (growth arrest and DNA damage inducible alpha)
- EIF4H (eukaryotic translation initiation factor 4H)
